LJP005 BT20 3H-torin-2-0.04
Homo sapiens, Enrichr library LINCS L1000 Chem Pert

Set type: genes differentially expressed after treatment with a drug or compound
Resource: https://clue.io/

Up-regulated or higher (32):
PDGFRA, CDK5R1, EGR1, VSNL1, ABHD4, NID2, ARHGEF3, CX3CR1, ADGRG6, IKZF1, CRYAB, CITED2, VCAN, GBP2, VAV3, IGHM, KRT19, IL7R, CHIC2, HBP1, SERPINA3, EPCAM, LEF1, ADAM10, CCNG2,
TGFBR3, MAFF, GLUL, SLC2A3, KRAS, ERBB3, CDKN1B

Down-regulated or lower (6):
PNP, CD24, CCND1, YTHDF1, EFNB2, HPCAL1
